Gene list: CPC006 RKO 6H-pifithrin- a hydrobromide-69.8300018311
Species: Homo sapiens
Database: Enrichr library LINCS L1000 Chem Pert
Set type: genes differentially expressed after treatment with a drug or compound
Resource: https://clue.io/

Up-regulated or higher (76):
- NOX4 (NADPH oxidase 4)
- JUN (Jun proto-oncogene, AP-1 transcription factor subunit)
- KCNJ12 (potassium inwardly rectifying channel subfamily J member 12)
- DKFZP434A062 (uncharacterized LOC26102)
- NUDT18 (nudix hydrolase 18)
- ACVR1B (activin A receptor type 1B)
- XK (X-linked Kx blood group antigen, Kell and VPS13A binding protein)
- FKBP14 (FKBP prolyl isomerase 14)
- ZNF132 (zinc finger protein 132)
- DEFB1 (defensin beta 1)
- HNRNPA3 (heterogeneous nuclear ribonucleoprotein A3)
- NR4A3 (nuclear receptor subfamily 4 group A member 3)
- AAGAB (alpha and gamma adaptin binding protein)
- RPL23AP7 (ribosomal protein L23a pseudogene 7)
- HAVCR1 (hepatitis A virus cellular receptor 1)
- IPO9 (importin 9)
- TEX10 (testis expressed 10)
- IFNA14 (interferon alpha 14)
- ZNF10 (zinc finger protein 10)
- TBX10 (T-box transcription factor 10)
- POU4F2 (POU class 4 homeobox 2)
- IGHM (immunoglobulin heavy constant mu)
- RAB11FIP2 (RAB11 family interacting protein 2)
- ITGA6 (integrin subunit alpha 6)
- PEBP1 (phosphatidylethanolamine binding protein 1)
- DR1 (down-regulator of transcription 1)
- PRR5 (proline rich 5)
- CMPK1 (cytidine/uridine monophosphate kinase 1)
- LETM1 (leucine zipper and EF-hand containing transmembrane protein 1)
- TM4SF1 (transmembrane 4 L six family member 1)
- WASHC3 (WASH complex subunit 3)
- CPNE3 (copine 3)
- DTX2 (deltex E3 ubiquitin ligase 2)
- IL27RA (interleukin 27 receptor subunit alpha)
- NDUFS3 (NADH:ubiquinone oxidoreductase core subunit S3)
- PCLAF (PCNA clamp associated factor)
- ZNF492 (zinc finger protein 492)
- IGHMBP2 (immunoglobulin mu DNA binding protein 2)
- RAB27A (RAB27A, member RAS oncogene family)
- TBC1D1 (TBC1 domain family member 1)
- KRT31 (keratin 31)
- COL4A3 (collagen type IV alpha 3 chain)
- DDX4 (DEAD-box helicase 4)
- ELK4 (ETS transcription factor ELK4)
- ATP2B1 (ATPase plasma membrane Ca2+ transporting 1)
- DLD (dihydrolipoamide dehydrogenase)
- DYNC1LI2 (dynein cytoplasmic 1 light intermediate chain 2)
- ATP2A3 (ATPase sarcoplasmic/endoplasmic reticulum Ca2+ transporting 3)
- DTNA (dystrobrevin alpha)
- FASTKD5 (FASTK mitochondrial RNA regulator 5)
- NRXN2 (neurexin 2)
- L1CAM (L1 cell adhesion molecule)
- BZW1 (basic leucine zipper and W2 domains 1)
- NPRL3 (NPR3 like, GATOR1 complex subunit)
- AKAP13 (A-kinase anchoring protein 13)
- GBE1 (1,4-alpha-glucan branching enzyme 1)
- FNDC3A (fibronectin type III domain containing 3A)
- PPIE (peptidylprolyl isomerase E)
- APOOL (apolipoprotein O like)
- PYGL (glycogen phosphorylase L)
- RPS6KB1 (ribosomal protein S6 kinase B1)
- PDE4DIP (phosphodiesterase 4D interacting protein)
- ITGA5 (integrin subunit alpha 5)
- LSM14A (LSM14A mRNA processing body assembly factor)
- CAPRIN1 (cell cycle associated protein 1)
- TJP1 (tight junction protein 1)
- DBI (diazepam binding inhibitor, acyl-CoA binding protein)
- OPRPN (opiorphin prepropeptide)
- CDKL3 (cyclin dependent kinase like 3)
- UBR7 (ubiquitin protein ligase E3 component n-recognin 7)
- CCR1 (C-C motif chemokine receptor 1)
- DSP (desmoplakin)
- PGAM1 (phosphoglycerate mutase 1)
- PIGF (phosphatidylinositol glycan anchor biosynthesis class F)
- LOC100507619
- CXCR4 (C-X-C motif chemokine receptor 4)

Down-regulated or lower (72):
- HTRA1 (HtrA serine peptidase 1)
- IFNA2 (interferon alpha 2)
- ANXA11 (annexin A11)
- CDKN1A (cyclin dependent kinase inhibitor 1A)
- AAK1 (AP2 associated kinase 1)
- LST1 (leukocyte specific transcript 1)
- ZSCAN2 (zinc finger and SCAN domain containing 2)
- FN1 (fibronectin 1)
- EBAG9 (estrogen receptor binding site associated antigen 9)
- CYP4F8 (cytochrome P450 family 4 subfamily F member 8)
- AP3S2 (adaptor related protein complex 3 subunit sigma 2)
- PSMA7 (proteasome 20S subunit alpha 7)
- CDC45 (cell division cycle 45)
- LINC00574 (long independently transcribed non-coding RNA 574)
- HLF (HLF transcription factor, PAR bZIP family member)
- AKT3 (AKT serine/threonine kinase 3)
- HPRT1 (hypoxanthine phosphoribosyltransferase 1)
- ZSCAN18 (zinc finger and SCAN domain containing 18)
- NMT1 (N-myristoyltransferase 1)
- PNLIPRP2 (pancreatic lipase related protein 2 (gene/pseudogene))
- EPHA3 (EPH receptor A3)
- STX1A (syntaxin 1A)
- DPYD (dihydropyrimidine dehydrogenase)
- PTPN6 (protein tyrosine phosphatase non-receptor type 6)
- PVRIG (PVR related immunoglobulin domain containing)
- ATP2B2 (ATPase plasma membrane Ca2+ transporting 2)
- CAMLG (calcium modulating ligand)
- BATF (basic leucine zipper ATF-like transcription factor)
- HLTF (helicase like transcription factor)
- CLCN7 (Cl-/H+ antiporter 7)
- HNRNPH3 (heterogeneous nuclear ribonucleoprotein H3)
- CLSTN1 (calsyntenin 1)
- E2F4 (E2F transcription factor 4)
- PSMC6 (proteasome 26S subunit, ATPase 6)
- GOLPH3L (golgi phosphoprotein 3 like)
- COL8A1 (collagen type VIII alpha 1 chain)
- DHRS9 (dehydrogenase/reductase 9)
- ZNF91 (zinc finger protein 91)
- HEBP1 (heme binding protein 1)
- AOX1 (aldehyde oxidase 1)
- ARPC2 (actin related protein 2/3 complex subunit 2)
- ELAVL1 (ELAV like RNA binding protein 1)
- CIB2 (calcium and integrin binding family member 2)
- GATA3 (GATA binding protein 3)
- GZMB (granzyme B)
- EHD3 (EH domain containing 3)
- CYLD (CYLD lysine 63 deubiquitinase)
- ARHGAP28 (Rho GTPase activating protein 28)
- TMEM109 (transmembrane protein 109)
- NOP14-AS1 (NOP14 antisense RNA 1)
- CCL19 (C-C motif chemokine ligand 19)
- ASGR2 (asialoglycoprotein receptor 2)
- GLP2R (glucagon like peptide 2 receptor)
- ZWILCH (zwilch kinetochore protein)
- CREM (cAMP responsive element modulator)
- OGFOD3 (2-oxoglutarate and iron dependent oxygenase domain containing 3)
- HCG4 (HLA complex group 4)
- CARTPT (CART prepropeptide)
- ABCG1 (ATP binding cassette subfamily G member 1)
- RARB (retinoic acid receptor beta)
- DPY19L2P2 (DPY19L2 pseudogene 2)
- PRKAR1B (protein kinase cAMP-dependent type I regulatory subunit beta)
- DNTTIP2 (deoxynucleotidyltransferase terminal interacting protein 2)
- DOCK9 (dedicator of cytokinesis 9)
- CLNS1A (chloride nucleotide-sensitive channel 1A)
- BRCA2 (BRCA2 DNA repair associated)
- BICD1 (BICD cargo adaptor 1)
- AHNAK (AHNAK nucleoprotein)
- PTPRF (protein tyrosine phosphatase receptor type F)
- DHRS2 (dehydrogenase/reductase 2)
- DSG2 (desmoglein 2)
- AMPH (amphiphysin)
